Perturbed factor: Thap11 (DataSet_11_168)
Organism: Mus musculus
Source: KnockTF
Method: differential expression after knockdown or knockout of a transcription factor or cofactor; direction is not given

Most changed genes, in the source's order (200):
Serpina3m, Thap11, Ubd, Sycp1, Slc25a31, Ccnb1ip1, Gt(ROSA)26Sor, Nudt12, Caps2, Usp17la, Slfnlnc, Mrc1, Ube2d1, Grb10, Tesc, Zc4h2, Galc, Hspb6, Pramel6, Fyco1, 2610306M01Rik, Taf7l, Prex2, Mmachc, Ubxn8,
Stag3, Ctu1, Ifit2, Hck, Sned1, St8sia1, Trmt10a, Fxyd6, Klf15, Ttc8, Cox7c, Plekhb1, Calcoco2, Npl, Zfp418, Zfp334, Pdia5, Myof, Efhc2, Sycp2, Neurog3, Plagl1, Rab30, Mov10l1, Dazl,
Enox2, Lmnb2, Itga8, Emilin2, Rbm46, Zfp189, Bivm, Pou4f2, Slc38a9, Cyb561d2, Bckdk, Map2k6, Stk31, Ddx4, St6galnac3, Fam25a, Lysmd1, Elp6, Galm, Tchh, Zfp619, 1110004F10Rik, Cd209d, Ms4a10, Cd200,
Ptgs2, Gbp2, Naa38, Coch, G730013B05Rik, Fhit, D630039A03Rik, Aspa, A630072M18Rik, Adamts1, Cep290, Aass, Sgms2, Mme, Nkx2-9, H2-T13, Rpl39l, Lrrc45, Tcstv2c, Clint1, 1700034P13Rik, Efcab11, Hebp1, Ccdc126, Gata3,
Pus3, Bmp4, Rbbp9, Iqgap3, Acad8, Six1, Zfp661, Mmrn2, Clpb, Srgn, Tmem129, Cubn, Abcb1a, Dnajc18, Tlr2, Atg4c, Kbtbd11, Uqcr10, Kbtbd7, Gm13238, Slc1a5, Myl9, Efhd1, Filip1l, AF067061,
Nlrx1, Dstyk, Dnajc12, Fkbp6, Acadvl, Derl3, Pogk, Creb3, Adam22, Pnma5, Rabl3, Gramd1c, Mid1ip1, Setmar, Cyyr1, Tbc1d8b, Tcstv1a, Lama3, Pramel7, Zfp90, Wnt5a, Arhgap44, Trim30d, Gtf2h4, Cc2d1a,
Ddhd2, Lipo1, Id1, Pck2, Rad18, Fzd6, Hoxa1, Neto2, Timm21, Purg, Hdac8, Capsl, Apoc2, Nefm, Ddc, Ccdc22, Fst, Ctns, 2610528J11Rik, Zfp449, Msl3, Hormad1, Ccl25, Pkhd1, Satb2,
Crisp1, Mfsd11, Cd68, Acot1, Cyb5d1, Slc9d1, Egfl6, Id3, Mrpl54, Vegfa, Zfp446, Kctd17, Tex15, Defb42, Peg3, Alkbh4, Erp44, Cry2, Reps2, Tbc1d2b, Efnb2, Slc27a2, Gm9, Neat1, Cep128
